LJP005 PC3 24H-geldanamycin-3.33
Homo sapiens, Enrichr library LINCS L1000 Chem Pert

Set type: genes differentially expressed after treatment with a drug or compound
Resource: https://clue.io/

Up-regulated or higher (95):
- ABAT (4-aminobutyrate aminotransferase)
- ABCG1 (ATP binding cassette subfamily G member 1)
- ACBD3 (acyl-CoA binding domain containing 3)
- ADCY9 (adenylate cyclase 9)
- ADGRA3 (adhesion G protein-coupled receptor A3)
- AFF1 (ALF transcription elongation factor 1)
- AGR2 (anterior gradient 2, protein disulphide isomerase family member)
- AQP1 (aquaporin 1 (Colton blood group))
- AURKA (aurora kinase A)
- AUTS2 (activator of transcription and developmental regulator AUTS2)
- B4GALT1 (beta-1,4-galactosyltransferase 1)
- BAG3 (BAG cochaperone 3)
- CAB39 (calcium binding protein 39)
- CCN1 (cellular communication network factor 1)
- CCNB2 (cyclin B2)
- CD163 (CD163 molecule)
- CD55 (CD55 molecule (Cromer blood group))
- CDH11 (cadherin 11)
- CEMIP2 (cell migration inducing hyaluronidase 2)
- COL5A1 (collagen type V alpha 1 chain)
- CRIM1 (cysteine rich transmembrane BMP regulator 1)
- CRISP3 (cysteine rich secretory protein 3)
- CRISPLD2 (cysteine rich secretory protein LCCL domain containing 2)
- CRYAB (crystallin alpha B)
- CSGALNACT1 (chondroitin sulfate N-acetylgalactosaminyltransferase 1)
- CXCL9 (C-X-C motif chemokine ligand 9)
- DDIT4 (DNA damage inducible transcript 4)
- DIRAS3 (DIRAS family GTPase 3)
- DNAJB1 (DnaJ heat shock protein family (Hsp40) member B1)
- EFEMP1 (EGF-like fibulin extracellular matrix protein 1)
- ELL2 (elongation factor for RNA polymerase II 2)
- ENC1 (ectodermal-neural cortex 1)
- ETS2 (ETS proto-oncogene 2, transcription factor)
- FEZ2 (fasciculation and elongation protein zeta 2)
- FGFR3 (fibroblast growth factor receptor 3)
- FLNB (filamin B)
- FOSL2 (FOS like 2, AP-1 transcription factor subunit)
- GAB2 (GRB2 associated binding protein 2)
- GAPVD1 (GTPase activating protein and VPS9 domains 1)
- GBP1 (guanylate binding protein 1)
- GLDC (glycine decarboxylase)
- GPRC5A (G protein-coupled receptor class C group 5 member A)
- HERPUD1 (homocysteine inducible ER protein with ubiquitin like domain 1)
- HSPA13 (heat shock protein family A (Hsp70) member 13)
- HSPA5 (heat shock protein family A (Hsp70) member 5)
- HSPA6 (heat shock protein family A (Hsp70) member 6)
- HSPB8 (heat shock protein family B (small) member 8)
- HSPH1 (heat shock protein family H (Hsp110) member 1)
- ICAM1 (intercellular adhesion molecule 1)
- IRS2 (insulin receptor substrate 2)
- JADE2 (jade family PHD finger 2)
- JMJD6 (jumonji domain containing 6, arginine demethylase and lysine hydroxylase)
- KRT18 (keratin 18)
- LCN2 (lipocalin 2)
- LGALS8 (galectin 8)
- MAFF (MAF bZIP transcription factor F)
- MAP7 (microtubule associated protein 7)
- MBNL2 (muscleblind like splicing regulator 2)
- MIR22HG (MIR22 host gene)
- MSLN (mesothelin)
- MT1E (metallothionein 1E)
- MXRA7 (matrix remodeling associated 7)
- NNMT (nicotinamide N-methyltransferase)
- NXN (nucleoredoxin)
- OLFML2B (olfactomedin like 2B)
- P4HA2 (prolyl 4-hydroxylase subunit alpha 2)
- PDE4D (phosphodiesterase 4D)
- PDLIM5 (PDZ and LIM domain 5)
- PER1 (period circadian regulator 1)
- PER2 (period circadian regulator 2)
- PTP4A1 (protein tyrosine phosphatase 4A1)
- QPRT (quinolinate phosphoribosyltransferase)
- RAPGEF2 (Rap guanine nucleotide exchange factor 2)
- RARRES1 (retinoic acid receptor responder 1)
- RBP4 (retinol binding protein 4)
- RCAN1 (regulator of calcineurin 1)
- S100P (S100 calcium binding protein P)
- SERPINH1 (serpin family H member 1)
- SGK1 (serum/glucocorticoid regulated kinase 1)
- SIK1 (salt inducible kinase 1)
- SLC39A14 (solute carrier family 39 member 14)
- SLC7A5 (solute carrier family 7 member 5)
- SLPI (secretory leukocyte peptidase inhibitor)
- SMNDC1 (survival motor neuron domain containing 1)
- SPTAN1 (spectrin alpha, non-erythrocytic 1)
- STC2 (stanniocalcin 2)
- TENT5A (terminal nucleotidyltransferase 5A)
- TFF1 (trefoil factor 1)
- TNNT1 (troponin T1, slow skeletal type)
- TPM4 (tropomyosin 4)
- TSKU (tsukushi, small leucine rich proteoglycan)
- TSPAN13 (tetraspanin 13)
- TXNIP (thioredoxin interacting protein)
- UGCG (UDP-glucose ceramide glucosyltransferase)
- VSIG4 (V-set and immunoglobulin domain containing 4)

Down-regulated or lower (89):
- FXYD3 (FXYD domain containing ion transport regulator 3)
- SRSF7 (serine and arginine rich splicing factor 7)
- CREB1 (cAMP responsive element binding protein 1)
- MCM7 (minichromosome maintenance complex component 7)
- CD9 (CD9 molecule)
- FABP4 (fatty acid binding protein 4)
- APPBP2 (amyloid beta precursor protein binding protein 2)
- SPINK1 (serine peptidase inhibitor Kazal type 1)
- MCM3 (minichromosome maintenance complex component 3)
- THYN1 (thymocyte nuclear protein 1)
- PAQR4 (progestin and adipoQ receptor family member 4)
- EREG (epiregulin)
- MMP1 (matrix metallopeptidase 1)
- CD36 (CD36 molecule (CD36 blood group))
- FCN1 (ficolin 1)
- CSTA (cystatin A)
- DHFR (dihydrofolate reductase)
- ETV1 (ETS variant transcription factor 1)
- NOL3 (nucleolar protein 3)
- SPATA20 (spermatogenesis associated 20)
- SH3BGRL (SH3 domain binding glutamate rich protein like)
- PXMP2 (peroxisomal membrane protein 2)
- AMIGO2 (adhesion molecule with Ig like domain 2)
- HLA-DQA1 (major histocompatibility complex, class II, DQ alpha 1)
- HES1 (hes family bHLH transcription factor 1)
- GALNT6 (polypeptide N-acetylgalactosaminyltransferase 6)
- SLC4A4 (solute carrier family 4 member 4)
- WNT5A (Wnt family member 5A)
- PLEKHJ1 (pleckstrin homology domain containing J1)
- POLE2 (DNA polymerase epsilon 2, accessory subunit)
- GSTA4 (glutathione S-transferase alpha 4)
- TGFA (transforming growth factor alpha)
- GINS2 (GINS complex subunit 2)
- PRIM1 (DNA primase subunit 1)
- ASRGL1 (asparaginase and isoaspartyl peptidase 1)
- RMI1 (RecQ mediated genome instability 1)
- RFC2 (replication factor C subunit 2)
- C6orf62 (chromosome 6 open reading frame 62)
- SPAG4 (sperm associated antigen 4)
- SPARC (secreted protein acidic and cysteine rich)
- MGP (matrix Gla protein)
- CYB5A (cytochrome b5 type A)
- DTL (denticleless E3 ubiquitin protein ligase adapter)
- SAC3D1 (SAC3 domain containing 1)
- TM7SF2 (transmembrane 7 superfamily member 2)
- IL1B (interleukin 1 beta)
- DGKZ (diacylglycerol kinase zeta)
- MDK (midkine)
- BTG1 (BTG anti-proliferation factor 1)
- IFITM1 (interferon induced transmembrane protein 1)
- NFATC2IP (nuclear factor of activated T cells 2 interacting protein)
- MCM6 (minichromosome maintenance complex component 6)
- BNIP3 (BCL2 interacting protein 3)
- NCK1 (NCK adaptor protein 1)
- SPP1 (secreted phosphoprotein 1)
- H1-0 (H1.0 linker histone)
- SOX4 (SRY-box transcription factor 4)
- TUBG1 (tubulin gamma 1)
- HELLS (helicase, lymphoid specific)
- ALDH1A3 (aldehyde dehydrogenase 1 family member A3)
- RBP1 (retinol binding protein 1)
- ASPH (aspartate beta-hydroxylase)
- IER3 (immediate early response 3)
- SLC37A4 (solute carrier family 37 member 4)
- ADD3 (adducin 3)
- GINS1 (GINS complex subunit 1)
- CCNE2 (cyclin E2)
- MCM5 (minichromosome maintenance complex component 5)
- RAP1GAP (RAP1 GTPase activating protein)
- AMDHD2 (amidohydrolase domain containing 2)
- DBI (diazepam binding inhibitor, acyl-CoA binding protein)
- INSIG1 (insulin induced gene 1)
- TUBB2A (tubulin beta 2A class IIa)
- HMGA2 (high mobility group AT-hook 2)
- DDB2 (damage specific DNA binding protein 2)
- CEP15 (centrosomal protein 15)
- ACAT2 (acetyl-CoA acetyltransferase 2)
- RFC4 (replication factor C subunit 4)
- NRN1 (neuritin 1)
- LIG1 (DNA ligase 1)
- PLGRKT (plasminogen receptor with a C-terminal lysine)
- G0S2 (G0/G1 switch 2)
- MYBL1 (MYB proto-oncogene like 1)
- MGLL (monoglyceride lipase)
- MMP7 (matrix metallopeptidase 7)
- RXYLT1 (ribitol xylosyltransferase 1)
- CCDC85B (coiled-coil domain containing 85B)
- SFN (stratifin)
- IKBKE (inhibitor of nuclear factor kappa B kinase subunit epsilon)
